Organism: Homo sapiens
Source: Harmonizome dataset NIBR DRUG-seq U2OS MoA Box Gene Expression Profiles
Set type: drug perturbation
Association: gene-drug perturbation associations by differential expression of gene following drug perturbation
Measurement: gene expression by RNA-seq

Increased expression (35):
- APRT (adenine phosphoribosyltransferase)
- LSM7 (LSM7 homolog, U6 small nuclear RNA and mRNA degradation associated)
- RPL18A (ribosomal protein L18a)
- RPLP2 (ribosomal protein lateral stalk subunit P2)
- PHPT1 (phosphohistidine phosphatase 1)
- C19orf33 (chromosome 19 open reading frame 33)
- RPS21 (ribosomal protein S21)
- SSR4 (signal sequence receptor subunit 4)
- NDUFA11 (NADH:ubiquinone oxidoreductase subunit A11)
- RPS29 (ribosomal protein S29)
- RPS4X (ribosomal protein S4 X-linked)
- NOSIP (nitric oxide synthase interacting protein)
- RPLP1 (ribosomal protein lateral stalk subunit P1)
- KRT81 (keratin 81)
- CRYAB (crystallin alpha B)
- TRMT112 (tRNA methyltransferase activator subunit 11-2)
- S100A2 (S100 calcium binding protein A2)
- LMNA (lamin A/C)
- RPL18 (ribosomal protein L18)
- FAU (FAU ubiquitin like and ribosomal protein S30 fusion)
- COX8A (cytochrome c oxidase subunit 8A)
- RPL38 (ribosomal protein L38)
- CENPM (centromere protein M)
- MYL2 (myosin light chain 2)
- GNAS (GNAS complex locus)
- UQCR11 (ubiquinol-cytochrome c reductase, complex III subunit XI)
- RPS13 (ribosomal protein S13)
- RPS27 (ribosomal protein S27)
- RPS11 (ribosomal protein S11)
- COX5B (cytochrome c oxidase subunit 5B)
- SNRPD2 (small nuclear ribonucleoprotein D2 polypeptide)
- NDUFS7 (NADH:ubiquinone oxidoreductase core subunit S7)
- S100A9 (S100 calcium binding protein A9)
- POLR2I (RNA polymerase II subunit I)
- SSNA1 (SS nuclear autoantigen 1)

Decreased expression (9):
- ACTR5 (actin related protein 5)
- DHRS2 (dehydrogenase/reductase 2)
- TMEM186 (transmembrane protein 186)
- DNAJC21 (DnaJ heat shock protein family (Hsp40) member C21)
- CYTH1 (cytohesin 1)
- MEAK7 (MTOR associated protein MEAK7)
- ADD1 (adducin 1)
- INPP5F (inositol polyphosphate-5-phosphatase F)
- CWF19L1 (CWF19 like cell cycle control factor 1)

Gene list: BC-09-JG96_0.1uM
Dose=0.1uM, Cgs 23885, Lipoxygenase Inhibitors;Non-Steroidal Antiinflammatory Drugs targeting ALOX5 (Novartis, 131820)
Link: https://pubchem.ncbi.nlm.nih.gov/compound/131820
